CPC006 HA1E 24H-vorinostat-10.0
Homo sapiens, Enrichr library LINCS L1000 Chem Pert

Set type: genes differentially expressed after treatment with a drug or compound
Resource: https://clue.io/

Up-regulated or higher (264):
ABCA1, ACD, ACLY, ACOT9, ACOX1, ACRV1, ACTL6B, ADAM17, ADAMTS7, ADCYAP1, AGL, AHCYL2, AKAP13, AKAP9, AKR7A2, ALAD, ALDH3A1, ALDH3A2, ALDH7A1, ALMS1, AMPH, ANGPTL2, ANKRA2, ANKRD12, AOX1,
AP1S1, APBB2, APEH, APIP, APLNR, APLP1, APMAP, APOE, ARF3, ARHGAP33, ARHGAP35, ARHGDIA, ARID1A, ARPC2, ASPH, ATG12, ATMIN, ATP5F1D, ATP6V0A2, ATP6V0E1, ATXN2L, AURKA, BABAM2, BAG4, BCL6,
BEST2, BNC2, BNIP3, BRCA2, BTF3P11, C1QA, C1QB, C2CD3, C6orf120, CA4, CACNA1D, CALU, CANT1, CAPG, CCDC144A, CCKBR, CCNA1, CCND2, CCR9, CCT6A, CD33, CD44, CD58, CD8B, CDC14B,
CDK13, CDS2, CES2, CFH, CHRNA2, CLCN7, CLOCK, COL18A1, COL1A1, COPS7B, COPS8, COPZ2, CPNE6, CPOX, CRH, CRLF3, CS, CSF2RA, CTNNA1, CTSS, DCAF11, DCSTAMP, DCTD, DCUN1D4, DDX27,
DGAT1, DKK3, DLGAP2, DNAH7, DPM2, DPT, DSC3, DST, EDA, EDNRA, EI24, EIF3A, ELK1, EN1, ENDOU, ENPP1, EPB41L1, EPHA3, EPS8L1, ERBB3, FAM117A, FAM174C, FAM182B, FAS, FASTKD5,
FAXDC2, FBXO24, FKBP3, FOXJ2, FOXN3, FRMPD1, FRS2, GABRA6, GAL, GALNT3, GHR, GID4, GK, GOLGA1, GOLGB1, GP2, GP6, GP9, GRK5, GSC2, GUCY1B1, GUCY1B2, H2AX, HAB1, HDAC6,
HDGFL3, HIGD1B, HLA-DRA, HMGXB4, HNRNPDL, HNRNPL, HOXB8, HSPA4, HSPH1, IGHM, IL12A, IL16, IL17RC, IPO13, IPO7, ITGA10, ITGA2B, ITGA8, ITGB4, ITGBL1, KAT2B, KCNF1, KCNH6, KCNQ1, KCNQ2,
KDM6A, KIF18B, KLHL26, KRT5, LAMA1, LAMA3, LAP3, LARP1, LHX1, LINC00115, MELK, MRM1, MTERF3, MTF2, NABP2, NFIB, NOX1, NPAS1, NPHP4, NPHS1, NPHS2, NPM1, NRSN2, NRTN, NSG2,
NUP160, OSGIN1, PAGR1, PCM1, PEG3, PGM1, PIMREG, PMVK, POGLUT2, PPP1R3D, PPT1, PRAMEF11, PRAMEF12, PRDX6, PRG4, PRKCQ, PROS1, PRPF4, PRSS53, PSG3, PTGES, PTMA, RAP2A, RASA1, RETREG2,
REX1BD, RIPOR1, RUFY3, SEPTIN6, SPAG7, STK10, STUM, SYNRG, SYTL2, TADA3, TAF4, TAF5, TAF9B, TCP10L3, TCP11L1, TEDC2, TFDP2, TGM2, TGOLN2, TLL2, TLR5, TMEM230, TMEM97, TOR3A, TRIM2,
URI1, VCAM1, WASHC3, WNT7A, WSB1, XK, ZNF274, ZNF586, ZNF813, ZNF816, ZNF821, ZNF83, ZNF862, ZNF91

Down-regulated or lower (299):
CPS1, MYO15B, PTPN1, ERBIN, MMP2, CROCC, HBB, TOX4, DPYSL4, ACTR2, AIMP2, FAM149B1, TOP2A, CD28, APOBEC3G, CAND1, CENPE, BIN1, CTNND1, CD244, ACSL5, GEMIN8, LYSET, CTRL, XBP1,
BLCAP, ZNF10, ADSS2, GMNN, DNAJC12, ATP6V0E1, BCLAF1, GRK2, BUB1B, CDKL5, CDR2, ID3, CD52, ADAT1, ALG6, ACTG1, TRMT5, CYP2A7P1, ELK4, ASGR1, CAV1, DCK, RBM48, CTSE, PRB1,
TANC2, COL19A1, GFI1B, HLA-DMA, RFC2, CDV3, ARAP2, JPT2, CD74, RBM12B, TSPAN3, CALY, C2, RITA1, ADGRE3, COL10A1, ATP6V1D, PRDX6, ASAH1, DHRS2, CAMSAP1, EFHD1, KIAA0485, HHEX, GAA,
FXYD7, EIF3M, PPP2R5D, LDB3, DOK4, SLC19A4P, PCLAF, HROB, CALML3, DOCK6, ATP2A3, RMI1, EPO, GRK3, DIAPH2-AS1, SH3BP5, MTDH, CHD3, ACTN4, TMCO1, COA1, DPYSL3, JMJD6, GOLPH3, AP3D1,
DEGS1, GNG11, DNAH17, PPAN, CADM4, AMD1, BNIP1, SHB, CCKAR, LINC00574, ATF4, CCDC30, KNG1, CPA2, CAMK2G, PLSCR1, CD7, CYFIP2, DDX3X, CRHR2, PVRIG, RECK, CYP1A1, GPRASP1, CDK5RAP3,
EPHB1, COIL, CREBBP, CTDSP1, APC2, VPS72, HFE, EPRS1, ABCB6, CHP2, HHLA1, LINC01565, FOXF1, MYBL2, GAP43, CALHM2, COMMD8, GDI2, ADSL, CTTN, FTSJ1, IL1A, HRC, HSD17B11, AP1M2,
CIAPIN1, ALX3, PCM1, CSPG5, SEMA3B, LINC00597, CLEC7A, BLZF1, CDC42EP4, BRF2, CD24, DKK3, PXN, PSMC6, CD6, DAXX, COL11A1, EYA2, KXD1, DUSP4, RPN1, CAND2, CRYBB1, CLDN7, CBLB,
BOP1, CCZ1, CNOT7, KNL1, SIRT5, BCR, MAPKAPK2, FAM13A, C3, CLEC4M, CCL17, NALF2, ASB1, PTGS1, CAST, DSP, GMIP, ACVR1, CBX3, DPYD, LAMP5, KCTD5, LRP3, GRM4, PTGER4,
AKAP13, DMP1, COL8A1, CFLAR, DRAM1, MYL9, TALDO1, CISD1, ID4, CHD7, MNAT1, CMKLR1, ZNF395, CRYZ, ATP4B, STAT5B, TMED10, PTGES, BICD2, ANAPC5, ARL3, C9, COL4A3, ANXA11, DMAC2L,
GJA5, AOX1, TMPRSS3, NIPSNAP1, ACTR5, DNAJC6, DVL3, GGCX, RFX5, FEV, ATP6V0C, COX7C, ARID5B, AASDHPPT, PIK3C2B, ALMS1, NUP133, OXCT1, EPHA3, CDC14A, PTK2B, VPS26C, MVB12B, FANCI, CAD,
FGA, ADM, COL6A1, ME2, AQP7, ADD3, AZIN1, PLK1, DYRK1B, FOXI1, ZC2HC1C, PPWD1, CHAT, ATRX, GORASP2, EIF4A1, DDR1, SLC25A46, ADCY2, MYO1F, PSMC4, AKTIP, C1orf56, HAX1, PIGB,
BRD4, CETN2, DSCR4, POP4, NOSIP, CRTC1, GNL3L, LYRM1, CHRNA4, GET1, GALE, TCERG1, POLD4, FAIM, ABCF2, PPP2R3C, UMPS, TUBB6, HGF, DICER1, CTDP1, GAPDH, GHITM, AICDA
